Organism: Homo sapiens
Source: Harmonizome dataset LINCS L1000 CMAP Chemical Perturbation Consensus Signatures
Set type: small molecule perturbation
Association: gene-small molecule associations by differential expression of gene following small molecule perturbation
Measurement: gene expression by L1000 assay

Increased expression (174):
CBX3, NHLRC2, HMGN4, KIFBP, APEX2, SEPTIN7, ZMYM1, VDAC3, TOP2A, CCNB2, NELFB, CCNF, WRAP73, ZFYVE16, KLF3-AS1, RACGAP1, CAMKK2, POLR2H, H1-10, TOP3A, TRAPPC3, SNX4, ARPC1B, NSL1, TOR3A,
MYBL1, SOAT2, ZBED5, H2BC21, PSRC1, PRPS2, PPIE, SOCS5, TRMT5, TIA1, NAP1L4, LCMT2, DPY19L4, ZWINT, MBNL1, FEN1, THYN1, KAZN, ZNF768, STAG2, TMEM106B, TPM1, NUCKS1, NUP54, ATMIN,
NCR1, NUP42, ECT2, INTS5, ABHD10, GPM6A, KLC1, LRCH3, GNG10, AKAP10, HOXA10, PIMREG, MRM2, ARB2A, VSIG10, POU3F4, TCEAL1, MAP3K7, HMGB2, KLHL22, KAT2B, DEK, ATP13A3, MTMR1, ADO,
MRPL20, LEPR, PPP2R5C, RFC4, EXOSC9, SLC25A16, ZNF248, GNPTAB, CXCL6, ERLIN1, KIFC1, SLC15A1, ULK2, STXBP3, CTCF, ARFIP1, HSD11B1, DCAF8, SPAST, FRG1, H2BC11, HMGXB4, TXNRD3, GCA, DCUN1D1,
PHTF2, DENR, APPL1, SYCP2, MAGEF1, SIX2, IRF2, NPAT, WSB1, VAMP4, OR1G1, KLRF1, DDX50, GREM2, TBCCD1, SLC25A11, THAP7, ANGEL2, ZNF451, ONECUT2, C2CD5, NAB1, SNRNP35, TMEM106C, UBA7,
ETAA1, AGGF1, TMEM223, FGF7, DPM3, ERBB2, CCNB1, ASTE1, KATNBL1, TMEM11, CSTF2T, RXRB, CCDC85B, MSL1, CBR4, CDH8, CLDN5, HCRTR2, HPF1, TIPRL, GPSM2, PGAP3, SRD5A3, APOA4, SRSF5,
KLHL36, FAM3A, DNAJB14, SNX6, KLHDC4, SACM1L, TASP1, PROX1, MCMBP, UBR7, INTS15, UBE2W, FAM111A, GALNT1, SCAND1, KCNMB2, TM4SF20, ZMYM4, C1GALT1, BRD9, FBXL15, TRMT61B, TAFAZZIN, ATG4B

Decreased expression (163):
BAG3, HSPA6, HSPA4, HSPH1, IQGAP1, CANX, UBE2H, HSPB1, RACK1, MRPL18, HSPA5, IARS1, PCNT, DNAJA1, KLHL21, STT3A, ACLY, CD27, SCD, RSRC2, CDK2AP2, HSPE1, KRT75, MLLT11, TSC22D3,
CD5, ABTB2, GLUD2, HERPUD1, COPG1, TCP1, ADGRG1, DNAJB1, DNAJB9, YBX3, ZNF557, HYOU1, CHP1, DNAJA4, EIF5, SOD1, PDIA6, ALDH2, CACYBP, DOCK2, DNAJB4, HSPA9, SLC7A1, ZFAND5, PRNP,
NFYA, PER1, HLA-E, OR12D2, ARHGAP32, PRDX1, CSTB, NEFM, DDIT4, CHRNB1, MKNK2, AHSA1, LRRC59, SRP14, P4HB, PDIA4, FLT1, KCNA3, NQO2, CDKN1A, CBL, FNDC3B, S100A10, AKR1B10, GRB10,
CD37, GRPEL1, SERPINB8, ISG20, THRAP3, TXN, ZNF215, STAT2, HSP90B1, CARD8, CHORDC1, BAMBI, HLA-DRB1, SIK1, ABHD4, NFE2L1, ATF3, SEMA4A, PPP1R15A, RPS20, GEM, NPC1, PRDX6, UBA52, CCT2,
QDPR, PHAF1, NOP53, MBOAT7, LILRB4, STK24, RAC2, HUWE1, AGO2, PTENP1, PIGP, WNK1, LRP8, EMCN, EIF6, NUDT9, TAF4B, P4HA2, XBP1, HSPA1L, RNF10, NCBP1, ITGA6, VCP, TAS2R7,
ZBTB35, ATP5PD, DNAJB6, CAPN6, MIA, RAB3GAP2, RBM39, GIT2, AFF1, PDZD8, CNTNAP1, KRT76, ADPRH, ATXN2L, SMU1, ATP2A2, RGS5, PGD, MAN2B2, PSMD11, SEC61B, AP3B1, CDC42SE1, RREB1, ANGPTL7,
SEC23IP, RPL36AL, POLR3E, ZNF473, MAPRE2, SLC3A2, SET, LDLR, SLC1A4, RBBP4, NPIPA1, NINJ1, FRZB

Set: BRD-K07689069
